Silenced gene: ESF1
Species: Homo sapiens
Database: CM4AI KOLF21J CRISPRi Gene Perturbation Atlas, Harmonizome

Up-regulated genes (18):
- MOB1B (MOB kinase activator 1B)
- ZSWIM3 (zinc finger SWIM-type containing 3)
- NFATC2 (nuclear factor of activated T cells 2)
- ACTMAP (actin maturation protease)
- NIBAN2 (niban apoptosis regulator 2)
- COPB2 (coat protein complex I subunit beta 2)
- MICU2 (mitochondrial calcium uptake 2)
- SUSD4 (sushi domain containing 4)
- MEGF9 (multiple EGF like domains 9)
- ARSJ (arylsulfatase family member J)
- IGHMBP2 (immunoglobulin mu DNA binding protein 2)
- CAV3 (caveolin 3)
- FOSL1 (FOS like 1, AP-1 transcription factor subunit)
- TMED5 (transmembrane p24 trafficking protein 5)
- TAS2R4 (taste 2 receptor member 4)
- SMIM10L2B (small integral membrane protein 10 like 2B)
- UBQLN1 (ubiquilin 1)
- ZNF414 (zinc finger protein 414)
